SAMD10
Homo sapiens, Harmonizome dataset CM4AI KOLF21J CRISPRi Gene Perturbation Atlas

sterile alpha motif domain containing 10 (NCBI Entrez Gene Database, 140700)

Set type: gene perturbation
Association: gene-gene perturbation associations by differential expression of gene A following perturbation of gene B
Measurement: gene expression by RNA-seq

Increased expression (228):
ZCCHC3, NPSR1, EPHX4, DMRTC1B, ASB17, SSTR3, GYPB, C19orf67, GIMAP4, THRSP, ARHGAP36, KCNJ1, OR10A2, PARP3, DNAJC5B, SLC6A4, AKR7L, SPINK4, ZEB2, RIMBP2, NRAP, OR10A6, BSX, PCDH8, CPLX4,
CPLX1, ASGR2, SPACA7, FAM181B, RNF39, DEFB105A, CYP4A22, STAP1, LGALS2, ATOH8, IL2RA, TDRD6, OR5AR1, KHDC3L, TTLL2, PLK5, LGI1, NPIPA3, KRT77, OXT, IL23R, SMIM32, SRGN, MLN, SMLR1,
C20orf202, APOBEC3A, SLC25A2, MYL10, HTR3E, OR7D2, DNAAF1, HTRA4, SCEL, PRR20G, NOTCH2NLB, OOSP4A, IHO1, PLPP4, MSANTD5, CCN3, IRAG2, GBP6, KL, PNPLA1, COX7A1, GATA4, P2RY2, TAS2R3, TAS2R5,
GPR4, HABP2, HLX, NAPSA, PCDHB14, PRB4, TRIM60, LRRC70, FRK, FGFBP2, CCR5, C1QTNF2, ZAN, C1orf162, OR51B5, DAO, CHADL, SPDEF, P2RX2, OR4D2, DNAH12, HIGD2B, SLC13A2, NOG, CYP1A1,
BRDT, ITGBL1, CLEC1A, VAX2, ORM2, ZP1, CLUL1, TBPL2, OPTC, ZMYND10, SLC6A20, QNG1, GCOM1, THBD, TIPE2, TEX19, LMOD2, EVPLL, EPGN, MAMLD1, FAM135B, CHRNA2, HMGCS2, CDHR4, CHIT1,
RBM24, OR10R2, SIGLEC11, CTSF, DDI1, TEX26, VCAM1, PHACTR3, GJC2, LRRC74A, GSDMA, ANKRD2, TUBAL3, TGM6, CDCP2, MMP10, ZNF596, ZNF837, STOML3, CCDC78, NIM1K, IRX5, PDCD1, WDFY4, ASCL1,
C5AR2, EPX, CHRDL2, SLC17A3, ALLC, GARIN1B, SMIM36, DENND6B, SAXO5, INSIG1, BOLL, LYSET, KDM1A, NPIPA5, CTIF, DPYD, DVL3, CKAP5, ZNF473, ABAT, RBM47, VRK3, BMP7, INPP5J, EIF4A2,
GAS7, NLRC5, COLEC12, DCAF8, TJP1, RNF125, MICA, CNBD2, SEMA3E, CPLANE2, ANKZF1, HLA-A, BEGAIN, SPDYE2, STAM2, ZNF747, NGB, ATF7IP2, HSD17B11, OXA1L, SMPD4, GLIS1, ERBB4, NOX4, COX15,
SMPD3, RARG, ZNF365, MEP1B, TMEM238L, RBM44, PINK1, ZAR1L, XPO1, AP1G2, EIF3J, BLVRA, PLEKHB2, CDC14B, PKM, LIMA1, ERGIC3, GFOD1, CCDC88C, DESI1, RPL13A, ZNF860, MCOLN3, DAGLA, CYLD,
MYRF, KCTD3, CRY1

Decreased expression (121):
- DNAH8 (dynein axonemal heavy chain 8)
- SPINK9 (serine peptidase inhibitor Kazal type 9)
- GOLGA6C (golgin A6 family member C)
- SLC7A9 (solute carrier family 7 member 9)
- CXCR5 (C-X-C motif chemokine receptor 5)
- ALOX15 (arachidonate 15-lipoxygenase)
- ZBTB42 (zinc finger and BTB domain containing 42)
- CLEC19A (C-type lectin domain containing 19A)
- B3GALNT1 (beta-1,3-N-acetylgalactosaminyltransferase 1 (Globoside blood group))
- C1orf146 (chromosome 1 open reading frame 146)
- KRTAP5-11 (keratin associated protein 5-11)
- MROH6 (maestro heat like repeat family member 6)
- CYP3A43 (cytochrome P450 family 3 subfamily A member 43)
- HIC1 (HIC ZBTB transcriptional repressor 1)
- PCDHGA11 (protocadherin gamma subfamily A, 11)
- RNF222 (ring finger protein 222)
- TPH1 (tryptophan hydroxylase 1)
- HIGD1B (HIG1 hypoxia inducible domain family member 1B)
- AKNAD1 (AKNA domain containing 1)
- NSG2 (neuronal vesicle trafficking associated 2)
- H2BC17 (H2B clustered histone 17)
- KASH5 (KASH domain containing 5)
- KLHDC1 (kelch domain containing 1)
- RAMACL (RNA guanine-7 methyltransferase activating subunit like)
- CRACDL (CRACD like)
- FRZB (frizzled related protein)
- LGALS14 (galectin 14)
- LOXHD1 (lipoxygenase homology PLAT domains 1)
- TCAP (titin-cap)
- HSD17B1 (hydroxysteroid 17-beta dehydrogenase 1)
- SLC22A16 (solute carrier family 22 member 16)
- TTC9B (tetratricopeptide repeat domain 9B)
- SPDYE17 (speedy/RINGO cell cycle regulator family member E17)
- CLEC20A (C-type lectin domain containing 20A)
- ZCCHC18 (zinc finger CCHC-type containing 18)
- P2RX3 (purinergic receptor P2X 3)
- SERPINF2 (serpin family F member 2)
- SAMD10 (sterile alpha motif domain containing 10)
- TMEM127 (transmembrane protein 127)
- SPMIP4 (sperm microtubule inner protein 4)
- NPIPA2 (nuclear pore complex interacting protein family member A2)
- FAM117A (family with sequence similarity 117 member A)
- SH3BP1 (SH3 domain binding protein 1)
- CUEDC1 (CUE domain containing 1)
- SIRAL1 (SIR2 antiphage like 1)
- OGFRL1 (opioid growth factor receptor like 1)
- ADAM32 (ADAM metallopeptidase domain 32)
- METAP1D (methionyl aminopeptidase type 1D, mitochondrial)
- SYNDIG1 (synapse differentiation inducing 1)
- EPB41L1 (erythrocyte membrane protein band 4.1 like 1)
- ADCK2 (aarF domain containing kinase 2)
- CEBPD (CCAAT enhancer binding protein delta)
- CACNG5 (calcium voltage-gated channel auxiliary subunit gamma 5)
- BANK1 (B cell scaffold protein with ankyrin repeats 1)
- TMEM164 (transmembrane protein 164)
- MRPS21 (mitochondrial ribosomal protein S21)
- YEATS4 (YEATS domain containing 4)
- AGTRAP (angiotensin II receptor associated protein)
- TSSK3 (testis specific serine kinase 3)
- SIX5 (SIX homeobox 5)
- LAMA4 (laminin subunit alpha 4)
- CYB5R2 (cytochrome b5 reductase 2)
- OSGEPL1 (O-sialoglycoprotein endopeptidase like 1)
- NAGK (N-acetylglucosamine kinase)
- BCL7C (BAF chromatin remodeling complex subunit BCL7C)
- NKTR (natural killer cell triggering receptor)
- RIPOR2 (RHO family interacting cell polarization regulator 2)
- TCF24 (transcription factor 24)
- NUSAP1 (nucleolar and spindle associated protein 1)
- NPM1 (nucleophosmin 1)
- ARG1 (arginase 1)
- ARL11 (ARF like GTPase 11)
- TMOD1 (tropomodulin 1)
- ATP12A (ATPase H+/K+ transporting non-gastric alpha2 subunit)
- SYPL1 (synaptophysin like 1)
- MIF (macrophage migration inhibitory factor)
- RPL19 (ribosomal protein L19)
- MFNG (MFNG O-fucosylpeptide 3-beta-N-acetylglucosaminyltransferase)
- ZHX3 (zinc fingers and homeoboxes 3)
- DIO2 (iodothyronine deiodinase 2)
- PTPN9 (protein tyrosine phosphatase non-receptor type 9)
- RIMKLA (ribosomal modification protein rimK like family member A)
- COBLL1 (cordon-bleu WH2 repeat protein like 1)
- HPCAL1 (hippocalcin like 1)
- BBS12 (Bardet-Biedl syndrome 12)
- DHFR2 (dihydrofolate reductase 2)
- ZNF486 (zinc finger protein 486)
- LCP2 (lymphocyte cytosolic protein 2)
- ZNF446 (zinc finger protein 446)
- GJD3 (gap junction protein delta 3)
- BHLHE41 (basic helix-loop-helix family member e41)
- MRPL20 (mitochondrial ribosomal protein L20)
- GNRH1 (gonadotropin releasing hormone 1)
- DUSP15 (dual specificity phosphatase 15)
- GRHL3 (grainyhead like transcription factor 3)
- FAM86B2 (family with sequence similarity 86 member B2)
- GPRC6A (G protein-coupled receptor class C group 6 member A)
- LRRTM2 (leucine rich repeat transmembrane neuronal 2)
- GUK1 (guanylate kinase 1)
- WDR6 (WD repeat domain 6)
- HLA-B (major histocompatibility complex, class I, B)
- EIF4A3 (eukaryotic translation initiation factor 4A3)
- RARS1 (arginyl-tRNA synthetase 1)
- KMT2E (lysine methyltransferase 2E (inactive))
- RANGAP1 (Ran GTPase activating protein 1)
- BAD (BCL2 associated agonist of cell death)
- PFDN4 (prefoldin subunit 4)
- IMPACT (impact RWD domain protein)
- SLC35B1 (solute carrier family 35 member B1)
- RPL22L1 (ribosomal protein L22 like 1)
- RAMP2 (receptor activity modifying protein 2)
- SPOP (speckle type BTB/POZ protein)
- ZBTB38 (zinc finger and BTB domain containing 38)
- DMD (dystrophin)
- TIMM17B (translocase of inner mitochondrial membrane 17B)
- PDCD10 (programmed cell death 10)
- PHF14 (PHD finger protein 14)
- USP24 (ubiquitin specific peptidase 24)
- LRRC23 (leucine rich repeat containing 23)
- MTMR10 (myotubularin related protein 10)
- JPT2 (Jupiter microtubule associated homolog 2)
